Organism: Homo sapiens
Source: Harmonizome dataset CMAP Signatures of Differentially Expressed Genes for Small Molecules
Set type: small molecule perturbation
Association: gene-small molecule associations by differential expression of gene following small molecule perturbation
Measurement: gene expression by microarray

Increased expression (100):
ACBD4, ACTN2, ADAM5, ARG1, ATXN8OS, BAZ2A, BMP2, BORCS6, C4BPA, CCZ1, CLDN15, CLEC1A, COL10A1, CSHL1, CXCL6, CXCR4, EFNB3, FCN2, FGF18, FGF6, FOXN2, GADD45G, GAS7, GAST, GCNT4,
GLT8D2, GPR157, GPR4, GRM1, GSK3A, H1-6, H3C1, H3C12, HHAT, HIF3A, HLA-DRB6, HNF1B, HOXD9, HP, ICOSLG, IGLL3P, IL1B, ITPR1, KCNH2, KCNJ1, KLK7, LAIR1, LEF1, LYVE1, MALL,
MED25, MS4A1, NBL1, NECAB2, NPY4R, NR1H4, NRIP3, NTRK1, NTRK2, OCM2, OR1F1, OR7A10, ORM1, P2RY14, PAX2, PAX3, PCDHGA8, PCSK6, PEG10, PLAAT4, PNLIPRP1, POU5F1B, PRB3, PTGER2, RPL35A,
SAFB, SAPCD1, SGCD, SH2D3C, SLC15A1, SLC24A1, SLC2A3, SLC34A2, SLC39A9, SLC43A3, SMAD6, SMR3A, SNTA1, SRD5A2, TCP10L3, TNC, TPP1, TPSG1, TRIM22, UBXN1, UPK3A, URB1, ZNF419, ZNF518A, ZSWIM1

Decreased expression (97):
- ACTG2 (actin gamma 2, smooth muscle)
- ACTR8 (actin related protein 8)
- ADAM15 (ADAM metallopeptidase domain 15)
- ADGRG2 (adhesion G protein-coupled receptor G2)
- AFAP1 (actin filament associated protein 1)
- ANKFY1 (ankyrin repeat and FYVE domain containing 1)
- APPL2 (adaptor protein, phosphotyrosine interacting with PH domain and leucine zipper 2)
- ARHGDIB (Rho GDP dissociation inhibitor beta)
- ARRB1 (arrestin beta 1)
- ARRB2 (arrestin beta 2)
- ASPSCR1 (ASPSCR1 tether for SLC2A4, UBX domain containing)
- B4GALT2 (beta-1,4-galactosyltransferase 2)
- BBC3 (BCL2 binding component 3)
- BMP15 (bone morphogenetic protein 15)
- CASD1 (CAS1 domain sialic acid O acetyltransferase 1)
- CCDC186 (coiled-coil domain containing 186)
- CCT6B (chaperonin containing TCP1 subunit 6B)
- CD302 (CD302 molecule)
- CEMIP2 (cell migration inducing hyaluronidase 2)
- CHKB (choline kinase beta)
- CHMP6 (charged multivesicular body protein 6)
- CLN6 (CLN6 transmembrane ER protein)
- CNP (2',3'-cyclic nucleotide 3' phosphodiesterase)
- CRELD1 (CRELD disulfide isomerase 1)
- CTC1 (CST telomere replication complex component 1)
- DGAT1 (diacylglycerol O-acyltransferase 1)
- DRC8 (dynein regulatory complex subunit 8)
- EPB41L5 (erythrocyte membrane protein band 4.1 like 5)
- EPS8L2 (EPS8 signaling adaptor L2)
- ERCC4 (ERCC excision repair 4, endonuclease catalytic subunit)
- FARP2 (FERM, ARH/RhoGEF and pleckstrin domain protein 2)
- FBXL2 (F-box and leucine rich repeat protein 2)
- FBXO5 (F-box protein 5)
- FLRT3 (fibronectin leucine rich transmembrane protein 3)
- FURIN (furin, paired basic amino acid cleaving enzyme)
- GUSBP3 (GUSB pseudogene 3)
- GYS1 (glycogen synthase 1)
- H2BC11 (H2B clustered histone 11)
- HERC6 (HECT and RLD domain containing E3 ubiquitin protein ligase family member 6)
- HIRA (histone cell cycle regulator)
- HSD17B1 (hydroxysteroid 17-beta dehydrogenase 1)
- ITGA3 (integrin subunit alpha 3)
- KMT5A (lysine methyltransferase 5A)
- KREMEN2 (kringle containing transmembrane protein 2)
- LRRC37A3 (leucine rich repeat containing 37 member A3)
- LTBP2 (latent transforming growth factor beta binding protein 2)
- LYRM9 (LYR motif containing 9)
- MAP3K1 (mitogen-activated protein kinase kinase kinase 1)
- MAP7D1 (MAP7 domain containing 1)
- MATK (megakaryocyte-associated tyrosine kinase)
- MDM4 (MDM4 regulator of p53)
- MKNK2 (MAPK interacting serine/threonine kinase 2)
- NEAT1 (nuclear paraspeckle assembly transcript 1)
- NR1H2 (nuclear receptor subfamily 1 group H member 2)
- NUS1P3 (NUS1 pseudogene 3)
- OLFML2A (olfactomedin like 2A)
- OSGEPL1 (O-sialoglycoprotein endopeptidase like 1)
- PIP5K1A (phosphatidylinositol-4-phosphate 5-kinase type 1 alpha)
- PLA2G15 (phospholipase A2 group XV)
- PLEKHG6 (pleckstrin homology and RhoGEF domain containing G6)
- POLR3D (RNA polymerase III subunit D)
- POM121 (POM121 transmembrane nucleoporin)
- PRELID3A (PRELI domain containing 3A)
- PRPH (peripherin)
- PRSS16 (serine protease 16)
- PYCR3 (pyrroline-5-carboxylate reductase 3)
- RAB33B (RAB33B, member RAS oncogene family)
- RFTN1 (raftlin, lipid raft linker 1)
- RGS19 (regulator of G protein signaling 19)
- S100A2 (S100 calcium binding protein A2)
- S100A9 (S100 calcium binding protein A9)
- SCAI (suppressor of cancer cell invasion)
- SERPINE2 (serpin family E member 2)
- SLC17A5 (solute carrier family 17 member 5)
- SLC46A3 (solute carrier family 46 member 3)
- STAG3L1 (STAG3 cohesin complex component like 1 (pseudogene))
- STX5 (syntaxin 5)
- TMBIM4 (transmembrane BAX inhibitor motif containing 4)
- TMOD3 (tropomodulin 3)
- TNFRSF11A (TNF receptor superfamily member 11a)
- TRABD (TraB domain containing)
- TRAIP (TRAF interacting protein)
- TRAPPC6A (trafficking protein particle complex subunit 6A)
- TUBG2 (tubulin gamma 2)
- TUT1 (terminal uridylyl transferase 1, U6 snRNA-specific)
- UBTD1 (ubiquitin domain containing 1)
- VWA1 (von Willebrand factor A domain containing 1)
- WDR19 (WD repeat domain 19)
- WDR76 (WD repeat domain 76)
- WLS (Wnt ligand secretion mediator)
- ZBTB6 (zinc finger and BTB domain containing 6)
- ZNF10 (zinc finger protein 10)
- ZNF286A (zinc finger protein 286A)
- ZNF571 (zinc finger protein 571)
- ZNF606 (zinc finger protein 606)
- ZNF652 (zinc finger protein 652)
- ZNF804A (zinc finger protein 804A)

Gene list: Prestwick-860-5679
